BRD-A06352418_TERFENADINE_HCC515_24.0_h_10.0_um
Homo sapiens, Harmonizome dataset LINCS L1000 CMAP Signatures of Differentially Expressed Genes for Small Molecules

Set type: small molecule perturbation
Association: gene-small molecule associations by differential expression of gene following small molecule perturbation
Measurement: gene expression by L1000 assay

Increased expression (97):
- 1060P11.3
- ABHD4 (abhydrolase domain containing 4, N-acyl phospholipase B)
- AMDHD2 (amidohydrolase domain containing 2)
- AQP9 (aquaporin 9)
- ARMCX3 (armadillo repeat containing X-linked 3)
- ASNS (asparagine synthetase (glutamine-hydrolyzing))
- ATF3 (activating transcription factor 3)
- BCL2A1 (BCL2 related protein A1)
- CCL20 (C-C motif chemokine ligand 20)
- CCNG2 (cyclin G2)
- CD52 (CD52 molecule)
- CD55 (CD55 molecule (Cromer blood group))
- CST1 (cystatin SN)
- CTSA (cathepsin A)
- CXCL8 (C-X-C motif chemokine ligand 8)
- CYP51A1 (cytochrome P450 family 51 subfamily A member 1)
- DDIT3 (DNA damage inducible transcript 3)
- DHCR24 (24-dehydrocholesterol reductase)
- DHCR7 (7-dehydrocholesterol reductase)
- DNAJB9 (DnaJ heat shock protein family (Hsp40) member B9)
- DUSP1 (dual specificity phosphatase 1)
- EGFL6 (EGF like domain multiple 6)
- FDFT1 (farnesyl-diphosphate farnesyltransferase 1)
- FKBP14 (FKBP prolyl isomerase 14)
- G6PD (glucose-6-phosphate dehydrogenase)
- GNPDA1 (glucosamine-6-phosphate deaminase 1)
- GREM1 (gremlin 1, DAN family BMP antagonist)
- GRN (granulin precursor)
- HBP1 (HMG-box transcription factor 1)
- HERPUD1 (homocysteine inducible ER protein with ubiquitin like domain 1)
- HK2 (hexokinase 2)
- HMGCR (3-hydroxy-3-methylglutaryl-CoA reductase)
- HMGCS1 (3-hydroxy-3-methylglutaryl-CoA synthase 1)
- HMOX1 (heme oxygenase 1)
- HPCAL1 (hippocalcin like 1)
- HSPA1A (heat shock protein family A (Hsp70) member 1A)
- HSPA6 (heat shock protein family A (Hsp70) member 6)
- ICAM1 (intercellular adhesion molecule 1)
- IDH1 (isocitrate dehydrogenase (NADP(+)) 1)
- IDI1 (isopentenyl-diphosphate delta isomerase 1)
- INSIG1 (insulin induced gene 1)
- IRF9 (interferon regulatory factor 9)
- ISG20 (interferon stimulated exonuclease gene 20)
- KLHL24 (kelch like family member 24)
- LAMP2 (lysosome associated membrane protein 2)
- LDLR (low density lipoprotein receptor)
- LIPA (lipase A, lysosomal acid type)
- LPIN1 (lipin 1)
- LSS (lanosterol synthase)
- LTB (lymphotoxin beta)
- MAFB (MAF bZIP transcription factor B)
- MAGED2 (MAGE family member D2)
- MAP7 (microtubule associated protein 7)
- ME1 (malic enzyme 1)
- MS4A1 (membrane spanning 4-domains A1)
- MSMO1 (methylsterol monooxygenase 1)
- MTSS1 (MTSS I-BAR domain containing 1)
- NAMPT (nicotinamide phosphoribosyltransferase)
- NCF2 (neutrophil cytosolic factor 2)
- NEU1 (neuraminidase 1)
- NPC1 (NPC intracellular cholesterol transporter 1)
- NQO1 (NAD(P)H quinone dehydrogenase 1)
- NSDHL (NAD(P) dependent 3-beta-hydroxysteroid dehydrogenase NSDHL)
- NUPR1 (nuclear protein 1, transcriptional regulator)
- P2RX4 (purinergic receptor P2X 4)
- PLPP3 (phospholipid phosphatase 3)
- RELB (RELB proto-oncogene, NF-kB subunit)
- RGCC (regulator of cell cycle)
- RHOQ (ras homolog family member Q)
- SARS1 (seryl-tRNA synthetase 1)
- SAT1 (spermidine/spermine N1-acetyltransferase 1)
- SCD (stearoyl-CoA desaturase)
- SDCBP (syndecan binding protein)
- SERINC3 (serine incorporator 3)
- SLC17A5 (solute carrier family 17 member 5)
- SLC2A3 (solute carrier family 2 member 3)
- SLC2A6 (solute carrier family 2 member 6)
- SLC33A1 (solute carrier family 33 member 1)
- SLC7A11 (solute carrier family 7 member 11)
- SLC7A7 (solute carrier family 7 member 7)
- SNN (stannin)
- SOD2 (superoxide dismutase 2)
- SPINT2 (serine peptidase inhibitor, Kunitz type 2)
- SQLE (squalene epoxidase)
- SQSTM1 (sequestosome 1)
- TNIP1 (TNFAIP3 interacting protein 1)
- TPP1 (tripeptidyl peptidase 1)
- TRIB3 (tribbles pseudokinase 3)
- TSC22D3 (TSC22 domain family member 3)
- TUBA1A (tubulin alpha 1a)
- TXNRD1 (thioredoxin reductase 1)
- UGDH (UDP-glucose 6-dehydrogenase)
- VAT1 (vesicle amine transport 1)
- VEGFA (vascular endothelial growth factor A)
- WDR45 (WD repeat domain 45)
- WIPI1 (WD repeat domain, phosphoinositide interacting 1)
- YPEL5 (yippee like 5)

Decreased expression (139):
- SMC4 (structural maintenance of chromosomes 4)
- MCAM (melanoma cell adhesion molecule)
- IFRD2 (interferon related developmental regulator 2)
- TMEM47 (transmembrane protein 47)
- CTPS1 (CTP synthase 1)
- IGFBP7 (insulin like growth factor binding protein 7)
- FANCI (FA complementation group I)
- NCAPD3 (non-SMC condensin II complex subunit D3)
- WEE1 (WEE1 G2 checkpoint kinase)
- CENPF (centromere protein F)
- MCM6 (minichromosome maintenance complex component 6)
- MCM5 (minichromosome maintenance complex component 5)
- COL3A1 (collagen type III alpha 1 chain)
- HES1 (hes family bHLH transcription factor 1)
- SORBS1 (sorbin and SH3 domain containing 1)
- HOPX (HOP homeobox)
- DHFR (dihydrofolate reductase)
- EZH2 (enhancer of zeste 2 polycomb repressive complex 2 subunit)
- MYBL2 (MYB proto-oncogene like 2)
- SNRPF (small nuclear ribonucleoprotein polypeptide F)
- NCAPG2 (non-SMC condensin II complex subunit G2)
- CCNF (cyclin F)
- TIMELESS (timeless circadian regulator)
- TNC (tenascin C)
- AURKA (aurora kinase A)
- GATA2 (GATA binding protein 2)
- GTSE1 (G2 and S-phase expressed 1)
- TUBG1 (tubulin gamma 1)
- NTS (neurotensin)
- MCM10 (minichromosome maintenance 10 replication initiation factor)
- SRSF3 (serine and arginine rich splicing factor 3)
- DMD (dystrophin)
- RFC3 (replication factor C subunit 3)
- SKP2 (S-phase kinase associated protein 2)
- SERPINA3 (serpin family A member 3)
- RBP1 (retinol binding protein 1)
- MCM2 (minichromosome maintenance complex component 2)
- PLK1 (polo like kinase 1)
- CEP55 (centrosomal protein 55)
- TACC3 (transforming acidic coiled-coil containing protein 3)
- SUV39H1 (SUV39H1 histone lysine methyltransferase)
- BAG2 (BAG cochaperone 2)
- GATM (glycine amidinotransferase)
- PRC1 (protein regulator of cytokinesis 1)
- H2AX (H2A.X variant histone)
- CTNNAL1 (catenin alpha like 1)
- ELK3 (ETS transcription factor ELK3)
- TMPO (thymopoietin)
- BLM (BLM RecQ like helicase)
- KIF18B (kinesin family member 18B)
- SRSF1 (serine and arginine rich splicing factor 1)
- VRK1 (VRK serine/threonine kinase 1)
- UNG (uracil DNA glycosylase)
- TMEM70 (transmembrane protein 70)
- TYMS (thymidylate synthetase)
- GINS1 (GINS complex subunit 1)
- PTMA (prothymosin alpha)
- CDK1 (cyclin dependent kinase 1)
- HSD17B11 (hydroxysteroid 17-beta dehydrogenase 11)
- TUBB3 (tubulin beta 3 class III)
- HOXC6 (homeobox C6)
- PBK (PDZ binding kinase)
- DLGAP5 (DLG associated protein 5)
- PLK4 (polo like kinase 4)
- BARD1 (BRCA1 associated RING domain 1)
- DTL (denticleless E3 ubiquitin protein ligase adapter)
- CDC45 (cell division cycle 45)
- KIF15 (kinesin family member 15)
- HMGB1 (high mobility group box 1)
- AURKB (aurora kinase B)
- CSE1L (chromosome segregation 1 like)
- GINS2 (GINS complex subunit 2)
- CCND1 (cyclin D1)
- CASP2 (caspase 2)
- RFC4 (replication factor C subunit 4)
- SMC2 (structural maintenance of chromosomes 2)
- ASF1B (anti-silencing function 1B histone chaperone)
- SERPING1 (serpin family G member 1)
- PA2G4 (proliferation-associated 2G4)
- MELK (maternal embryonic leucine zipper kinase)
- TOP2A (DNA topoisomerase II alpha)
- PRKDC (protein kinase, DNA-activated, catalytic subunit)
- C7 (complement C7)
- CENPU (centromere protein U)
- FABP5 (fatty acid binding protein 5)
- USP1 (ubiquitin specific peptidase 1)
- NUP210 (nucleoporin 210)
- CD44 (CD44 molecule (IN blood group))
- ATAD2 (ATPase family AAA domain containing 2)
- MYCBP (MYC binding protein)
- MCM7 (minichromosome maintenance complex component 7)
- MYBL1 (MYB proto-oncogene like 1)
- PCLAF (PCNA clamp associated factor)
- MKI67 (marker of proliferation Ki-67)
- HJURP (Holliday junction recognition protein)
- PRKD3 (protein kinase D3)
- TPX2 (TPX2 microtubule nucleation factor)
- GGH (gamma-glutamyl hydrolase)
- PRIM1 (DNA primase subunit 1)
- ITM2A (integral membrane protein 2A)
- SMC1A (structural maintenance of chromosomes 1A)
- NR2F2 (nuclear receptor subfamily 2 group F member 2)
- PCNA (proliferating cell nuclear antigen)
- RRM1 (ribonucleotide reductase catalytic subunit M1)
- ASPM (assembly factor for spindle microtubules)
- ALDH1A3 (aldehyde dehydrogenase 1 family member A3)
- CCNA2 (cyclin A2)
- GAS1 (growth arrest specific 1)
- CDC25A (cell division cycle 25A)
- SRSF6 (serine and arginine rich splicing factor 6)
- TRIP13 (thyroid hormone receptor interactor 13)
- ANP32E (acidic nuclear phosphoprotein 32 family member E)
- KIF2C (kinesin family member 2C)
- LYPD1 (LY6/PLAUR domain containing 1)
- RGS2 (regulator of G protein signaling 2)
- RRM2 (ribonucleotide reductase regulatory subunit M2)
- MCM3 (minichromosome maintenance complex component 3)
- POLE2 (DNA polymerase epsilon 2, accessory subunit)
- BRCA1 (BRCA1 DNA repair associated)
- CDC20 (cell division cycle 20)
- TUBB4B (tubulin beta 4B class IVb)
- OLFM1 (olfactomedin 1)
- HELLS (helicase, lymphoid specific)
- FEN1 (flap structure-specific endonuclease 1)
- BUB1 (BUB1 mitotic checkpoint serine/threonine kinase)
- BIRC5 (baculoviral IAP repeat containing 5)
- ID1 (inhibitor of DNA binding 1)
- CENPA (centromere protein A)
- MCM4 (minichromosome maintenance complex component 4)
- PAICS (phosphoribosylaminoimidazole carboxylase and phosphoribosylaminoimidazolesuccinocarboxamide synthase)
- RBPMS (RNA binding protein, mRNA processing factor)
- RACGAP1 (Rac GTPase activating protein 1)
- ZWINT (ZW10 interacting kinetochore protein)
- FGFR3 (fibroblast growth factor receptor 3)
- RAD54B (RAD54 homolog B)
- EFEMP1 (EGF-like fibulin extracellular matrix protein 1)
- STIL (STIL centriolar assembly protein)
- LIG1 (DNA ligase 1)
- FSTL1 (follistatin like 1)
